# GSE125856 MediastinalvsSubcut Hs Adipose

Organism: Homo sapiens
Source: Enrichr library Diabetes Perturbations GEO 2022
Set type: genes differentially expressed in disease samples or models against controls
Resource: https://appyters.maayanlab.cloud/#/Gene_Expression_T2D_Signatures

Down-regulated or lower (157):
BMP3, KCNA1, GALNT13, PROKR1, PSG8, AKAIN1, ALDOC, OR14A2, CLIC6, EN1, PSG6, ITGBL1, LACRT, TRIM67, TBX15, KRT16, MMP12, FER1L6, KCNK2, SERPINA5, OR51E1, PRKG2, OR51I2, KRT77, OR10V1,
NRCAM, HRCT1, LEFTY2, STMN2, RBP7, TWIST2, HOXA10, TNN, GAS2L2, DKK2, PAX3, HOXC9, HOXA9, SGCG, PEMT, CDKN2B, REEP6, SAA2-SAA4, MMP3, DKK1, ANO3, OPN4, SHC3, NPY2R, PDZRN4,
SLC6A15, PSCA, HOXB7, CD300LG, CALB2, SPON2, TMEM139, ADORA1, ECM1, SIM1, NLRP10, CILP, KCNQ3, BTNL3, TNMD, LRRC15, XG, TBC1D3D, SPX, KLHDC7A, GDF10, S100A3, PSG2, CDH20, MYEOV,
HPSE2, SPAG17, MAS1L, CES1, KCNU1, ART5, DGAT2, ERBB4, IRX5, PPP1R1B, LBP, S100A1, PNLIPRP3, HOXA11, IL22RA1, PRR5-ARHGAP8, COL11A1, SP5, PSG9, LAMB3, BPIFB2, KCNK15, CA4, MEI4, SCN4A,
MRGPRX2, GPIHBP1, PCLO, KRT79, PLA2G2A, CYP4B1, IRX1, SLC22A12, MAB21L1, LOXHD1, SLC7A4, ANGPTL5, TBX5, CYP2C19, PSG1, SP9, ZNF541, RNF128, EGFL6, INHBB, RFX8, IRX3, XPNPEP2, MMP27, PSG3,
SHOX2, SYN2, SAA2, PCDHA13, AADAC, TWIST1, IGFN1, DEFB132, FNDC1, APOB, FCN3, CTHRC1, HOXC8, ANKRD30A, PPL, CHST4, GYS2, NMNAT2, FOXN4, PSG7, HOXB8, PSG4, ANGPTL8, CSN1S1, BBOX1,
LEP, HOXC6, GPC3, PSG11, HSD17B13, GRM7, CRHBP

Study: GSE125856
